Organism: Mus musculus
Source: Enrichr library RNAseq Automatic GEO Signatures Mouse
Set type: genes differentially expressed between conditions of a GEO RNA-seq study

Up-regulated or higher (250):
Gfra3, Nhsl2, Ffar4, Rbp4, Pla2g2d, Cox7b, Utp14a, Egfr, Slc26a10, Otp, Cdk8, Lamc1, Defb41, Gabbr2, Nudt10, Sytl4, Ndn, Qki, Serpina1c, F2rl1, Cacna1h, Gdf10, Gm14692, Snrpb2, Cyb561,
Dctd, En1, Rps6ka6, Gchfr, Crp, Crnkl1, Adra2b, Nopchap1, Gprc5c, Myrf, Nudt11, Apoc3, Gtf2e2, Strc, Pramel39-ps, Twist1, Arhgef3, Patj, Ola1, Xpnpep2, Kif24, Chmp1b2, 2610524H06Rik, Galnt6, Noct,
Tomm34, Tph2, Zmpste24, H2-T27, Rcn1, Gdpd5, Scn2a, Tmem120a, AW822252, Pdzd11, Atp7a, Serinc2, Meox1, Krt71, Abca4, Pipox, Fmo1, Enpp3, Abcb7, Nhlh2, Htr6, Ttll2, GM9864, Doc2b, Gm7696,
Gm14443, Tcstv5a, Apool, Gm6641, 1810030O07Rik, Hip1, Chst7, GM10040, Ifi213, Zscan4d, Gm8113, Ssxb3, Fgfr1, Phka1, Htra4, Igbp1, Gm1140, Sox8, Nfix, Bco1, Slxl1, Prodh2, Lnx2, Ins1, Susd4,
Alyreffm13, Chm, Celsr1, Cdhr1, Raet1d, Gm3654, Gcnt1, Limch1, Unc93a, Alyreffm14, Amdhd1, Zfp419, Slfn3, Lin28b, Xlr3c, Csn3, Ildr2, Sult1d1, Ceacam1, Lama2, Pramel31, Serpina1b, Gm12003, Lyve1, Slc9b1,
Ccdc13, Kpna1, Tec, Ugt1a6a, Gpr27, Grid1, Sema5b, Shcbp1, Dtx1, Csta2, Pin4, Mgam, St6gal1, Trappc5, Rab3gap1, Zfp352, Serpina1d, Elavl1, Ccnb1ip1, Bex4, Pde6c, Rhox5, Cntfr, Arxes1, Las1l,
Rab11fip4, AC140365.1, Specc1, Tbx3, Eln, Sema4a, Bglap3, Ccbe1, Krt90, Zbtb7c, Naip5, Ripk4, Serpina1a, Cyp2s1, Asgr2, Pramel53, Piwil4, Pbdc1, Cemip, Vasn, Ct55, Ush2a, Pcdh19, Slc47a2, Sdcbp2,
Coro1a, Hcar1, Myo7b, Gm11427, Zscan4b, Serpina1e, Anks4b, Amn, Myo16, Arhgef28, Rb1, Slc38a6, Ffar2, Magt1, Ebf3, Acsf2, Snapc2, Casq2, B3gnt7, Gm9, Pja1, Glra1, Cthrc1, Pdgfra, Eif1ad7,
Tgfbr3, Ttyh3, Efnb1, Magel2, Snx5, Brwd3, Meox2, Coch, Gm14411, Kazn, Higd1a, Ugt3a2, Ndufb11, Snx12, Vsig1, Gm13889, Gm11424, Kdm5b, Mtap, Mn1, Adcy1, Cbln2, Blmh, Elovl2, Nkx6-2,
Mrps15, Ooep, Gal, Wdr31, Or10am5, Eml1, Pcdhb1, Capn1, Mtfr1l, Tex13b, Ap1s1, Zdhhc25, Rgn, Slc15a2, Col6a4, Vmn2r96, Rlim, 3830403N18Rik, Lap3, Sgip1, Chfr, Itpk1, Mast1, Usp17lc, Clstn1

Down-regulated or lower (250):
Nupr1, Pea15a, Pgbd5, Gmpr, Zdhhc3, Ryr3, Cntnap2, Syde1, Slc4a10, Atp2b4, Cadm2, Anks1b, Cadm4, Slc8a2, Adam15, Ptk7, Rgs17, Mospd1, Cdk10, Pitpnm3, Tox, Inava, Il6ra, Dcaf8, Gcnt2,
Kctd16, Psd, Usp25, Tmem35a, Acp2, Ndst1, Hsd3b7, Tcp11, Erln, Adamts9, Olfm4, Thra, Lynx1, Pcdh11x, Smim5, Ucn3, Celsr2, Susd5, Sik3, Tshz2, Zcchc12, Hdgfl3, Efna5, Sack1h, Boc,
Tmc7, Cd200, Folr1, Nbeal2, Eef1a2, Drd2, Neo1, Tmco5b, Sorcs2, Snrk, Afap1l2, Scn1b, Efcab6, Agtpbp1, Ano10, Cdc42ep3, Spock3, St6galnac5, Ppp1r1b, Cdo1, Cbarp, Cdh8, Gpr68, Scube1, Fstl5,
Pcdhgb1, Rgs11, Tcta, Lrrc73, Raf1, TMEM28, Hk1, Tgfb1, St3gal4, Gucy1b1, Dzip1l, Ptprd, Isca1, Klhl33, Cntn1, Slc17a5, Tle2, Tecrl, Cxcr4, Ccdc178, Matk, Rarb, Inppl1, Lats2, Resp18,
Atp2b2, Cuedc1, Ninl, Limd1, Syne1, Neurl1b, Cln6, Tspan15, Phf19, Bik, Nrip3, Emp1, Pros1, Ets1, Cx3cl1, Caly, Asrgl1, Eeig1, Slc29a1, Lrrc8c, Tspan2, Mtmr11, Sacm1l, Eya3, Cubn,
Qpct, Exosc7, AI467606, Mmp15, Grid2, Radil, F2rl3, Foxf2, Fam163b, Gabbr1, Lrrc8b, Tmem63b, Diras2, Gprc5a, Ret, Glb1l2, Sgce, Scamp5, Tgfb1i1, Ptprt, Golga7b, Entpd3, Osbpl6, Serpinb9, Acsf3,
Oxr1, Tmem117, Amer3, Aqp4, Ccsap, Jarid2, Slc4a3, Myom1, Pcdhgb6, Igf1r, Sgms2, Shd, Pkd1, Slc6a11, Rpl22l1, Nxph1, Ccdc8, Cald1, Gpr142, Crim1, Naprt, Kcna5, Tmem42, Sync, Rasgrf2,
Pianp, Dixdc1, Inhba, Bcl6b, Mapk11, Tcaf1, Sdk2, Irf8, Gpr88, Plekhb2, Gria2, Plpp7, Pik3r5, Abhd5, Nedd4l, Arhgef9, Sidt2, Il11, Pgghg, Zfp445, Sv2a, Shisa7, Mlph, Flywch2, Elmo1,
Syt4, Pax2, Mapk12, Insrr, Gm8281, Ndst4, Camk1g, Pacsin1, Pdlim1, Ddx41, Tuft1, Gls2, Necab2, Mical1, Kcnk1, Agl, Tpm1, Trp73, Rtl1, Stx1b, Slc2a13, Fam131b, Epha5, Igsf8, Rec8,
Gm3488, Gprasp1, Bcl2, Efemp2, Syn2, Lrfn5, Tcaim, Fev, Trpc4, Gas6, Prmt2ip, Lipg, Cfap43, Ppm1l, Tmem267, Syne4, Eno2, Adarb2, Mylip, Stox1, Glrb, Mcur1, Sim1, Serping1, Cadm3

Set: Microrna-431 Neuroendocrine Dab2Ip Rasgap GSE139119 1
Study: GSE139119
